Irak2 knockout mouse GSE10765 sample 1884
Mus musculus, Enrichr library Gene Perturbations from GEO

Study: GSE10765
Set type: genes differentially expressed after knockdown, knockout, mutation or overexpression of the named gene
Resource: http://www.ncbi.nlm.nih.gov/geo/

Up-regulated or higher (225):
2010315B03Rik, 3000002C10Rik, 5830458C19Rik, 9530053H05Rik, 9630010G10Rik, Acsl3, AI607873, Aif1, AIM1, Akr1b8, Alkbh6, Amdhd2, Ang, Ankrd66, Anxa4, Ap1s3, Apex1, Apobec1, Arl4c, Arl5a, Asf1b, Asns, Atf4, Atp6v0d2, BC028528,
BC094435, Bcat2, Bex1, Bnip3, Borcs8, C030014I23Rik, C130081A10Rik, C5ar1, Cadm1, Card19, Cass4, Cbr3, Ccl6, Ccl9, Ccr1, Cd24a, Cd300lb, Cd300ld, Cdc42ep2, Cdk18, Cdkn1c, Cercam, Cfh, Chac1, Chic1,
Chil3, Ckb, Cldn12, Clec4a3, Clec4e, Coxfa4l3, Crip1, Crip2, Ctsk, Ctsl, Cxcl13, D3Ertd108e, Dck, Ddhd1, Defa15, Dio2, Dnajc15, E430024C06RIK, Ect2, Elavl4, Eme2, F630007L15Rik, Fabp7, Fah, Fam107b,
Folr2, Fos, Fpr1, Fuom, G530011O06Rik, Gas5, Gbe1, Gbp2b, Gdf3, Ghitm, Gm16867, Gm20559, Gm2606, Gm5547, GM6453, Gm6756, Gna13, Gpr176, Gpr65, Gpr68, Guca1a, H2-M3, H2-T23, Hacd4, Hmbs,
Hspa1a, Hyal1, Hyi, Idi1, Ifi204, Ifi205, Ifi209, Ifi211, Ifi27l2a, Ifi44, Ifi44l, Ifi47, Ifit1, Ifit2, Ifngr1, Igf1, Ivd, Jup, Klc4, Kpna2, Krt80, Lacc1, Ldha, Lhpp, Lpcat2,
Lpxn, Lrrc27, Marcksl1, Mical1, Mir692-1, Mlf2, Mocs1, Mrc1, Mrps12, Mthfd2, Nmi, Naip1, Nenf, Nfe2l2, Nfkbie, Nkiras2, Nosip, Nudt16, Nwd1, Oas1a, Oas3, Oat, Ocel1, Padi4, Panx1,
Paqr4, Pdlim4, Penk, Pirb, Plekhf2, Plet1, Pls3, Pnp, Pnp2, Ppp1r15a, Ppp1r3e, Prg4, Procr, Prss46, Cap1, Psat1, Psmd6, Ptgr1, Ptgr3, Raet1a, Ramac, Rgcc, Rgs1, Rilp, Rnd2,
Rplp1, Rrm2, Rsad2, Rsl1, S100a4, S100a6, Cd36, Scpep1, Serpinb1a, Slamf8, Slamf9, Slc15a2, Slc2a6, Slc35f6, Slc37a2, Slfn8, Snx5, Acat2, Spc25, Spryd7, Ssc4d, Ssu72, Stfa3, Svbp, Svip,
Taf11, Tas2r119, Tecr, Tm7sf3, Tmem51, Tnfsf13, Trappc2l, Trem2, Treml6, Trim16, Tuba1c, Tubb5, Ugt1a10, Unc119, Uqcr10, Utp14b, Vsig4, Zfp429, Zfp458, Zfp658, Zfp758, Zfp868, Zfp874a, Zfp931, Zfp994

Down-regulated or lower (375):
Aldh1a1, A630001G21Rik, 9130004J05Rik, Wt1, Cxcl14, AI605517, Ndufaf7, D930050J11, Aknaos, Il1b, Dhtkd1, D130023J23RIK, Nudt12, Gm2897, Chd7, Il6, C130057M05Rik, Tent5a, Dmxl2, AU015263, Erdr1x, D230040J21Rik, A130088B03Rik, A230048O21Rik, Rcl1,
Slamf6, Tmppe, 9030607L20Rik, 9030425P06Rik, AU020206, Lancl2, D5Ertd798e, AI120166, Irak2, A630081D01Rik, Mgst2, Hmga2-ps1, Mir100hg, Mcoln3, AW555355, Serpinb2, Gm19980, AW050198, Il27ra, D7Ertd183e, Hk2, Bckdhb, 2310079F09Rik, Ptx3, C030026M15Rik,
Slc26a4, 2610020P09Rik, Gpx3, Mlh1, Mgat4a, Prex1, Fst, Hp, 9230104K21Rik, Rnd3, E030016H06Rik, A130001G05Rik, Nfkbiz, Fcmr, Tet2, Hcar2, Pkd1, Slc36a2, Fbp1, 9230108I15Rik, F13a1, Zfp963, A130064L14RIK, Acp3, Ccl22,
Htatip2, LOC433053, Nhsl3, 8430436C05RIK, Angptl3, Dhdh, Fzd1, Stxbp1, Zfp866, Macf1, F3, D230040A04Rik, U90926, Treml1, Cep85, 2610319H10Rik, Iglc3, Upp1, 5830408B19Rik, Cxcl1, Phxr4, Cdo1, Xlr4c, Spib, LOC75771,
B430007K19RIK, 9130221J17Rik, Gbp6, 1200016E24RIK, Cd274, 4833423F13Rik, Gm9895, Olfm1, 5830427D02RIK, Pan2, A430108E01RIK, Ccl17, Sorbs3, Iglc2, 5930436O19Rik, Ly6c1, Stk38l, Csf2, D430030G11Rik, Ptgs2, A130004G11Rik, Hpgds, Slc39a2, B230214N19Rik, 5330406M23Rik,
Gmip, Klk1b27, Clmp, 2810043O03Rik, 2010109K09Rik, Bptf, A330106F07Rik, Cnr2, Tmem87a, Zfp532, H60a, 9130002K18Rik, Csf3r, GM20120, Adgrl2, E230008O15Rik, Cd79a, C130068B02Rik, Ear3, A930013F10Rik, D5Ertd683e, Rtl5, AI225934, GM19270, 4633401B06Rik,
9430034F23Rik, Ifi202b, Bltp1, Bach2, Bbs5, Ppp1r9a, Mmp2, Gm15708, Il12a, D17Ertd165e, 1700020N01Rik, AU019559, Rnf150, E330022O07, Egr1, E230012J19Rik, Rpl17, 3110045A19Rik, GM19773, AI504432, Slc7a2, AI415730, LOC100504226, Bend3, Zmynd8,
A130078K24Rik, E030024N20Rik, B930025B16Rik, LOC545086, Prr5l, A130019P10Rik, 1110018F16Rik, Gbp10, AU041474, Noct, Bst2, Ralgapb, Ly6a, D130084N16Rik, Fkbp9, Chsy1, LOC552906, U2af1, E230006M18Rik, Tbc1d23, Nnmt, Pisd-ps3, 6330417A16Rik, Pisd-ps1, 5033418A18Rik,
Lad1, Dusp16, 6720422M22Rik, H2-Eb1, Mapkapk3, 5830485P09Rik, Plekhn1, Rai14, Ear2, Atp10a, 5830400J07Rik, AA407331, Tex12, H3c14, B930053N05Rik, Mir155, Ms4a1, 2810040C05Rik, 9930031P18Rik, LOC100504841, 1700047M11Rik, Rps19, B930012P20Rik, Mbd6, Ccl4,
BB166591, Ccdc157, Gm3373, Ski, Osm, Clu, Ier2, Cd74, DXErtd223e, Gimap9, 4732423E21Rik, Crebbp, GM19858, Zfp799, 1600014C10Rik, 4930518I15Rik, 6720462K09Rik, Zfp236, 4432414F05Rik, Ccl8, Nxpe4, Retnla, Gm2590, Mndal, 5230400M03Rik,
1110059G02Rik, Erbin, BB212172, D1Ertd564e, Wfdc18, 2310066F23Rik, Gimap8, Pou2af1, Slco3a1, D11Ertd80e, 9330161A08RIK, Dvl1, 2610030P05Rik, C80918, Igkv6-23, P2ry14, Cd34, D2Ertd640e, AI465300, 6330407A03Rik, Mapk1ip1, Rdh5, 130004C03, 5930433N17Rik, 4833412E19Rik,
Dapk1, Chka, Lox, Mir1931, Gfi1, A430081F14RIK, D11Ertd717e, AU015536, Rps6, Mfge8, Gpr31b, Snord89, 9930017N22Rik, Mxra8, Vnn3, D9Ertd292e, 5830443J22Rik, D10Ertd709e, B230213L16Rik, Zmat3, 5830411K21RIK, C80258, Wfdc21, Vwf, 4833441D16Rik,
2310058N22Rik, St3gal3, Npy, Cfap210, Adam19, Sh3pxd2b, Igip, Ptprjos1, Lrrk2, Gdf15, 9630017O17, Mertk, Cd79b, B230216N24Rik, Xkr6, Itpkb, Ccl7, Tnfaip3, Tnfrsf13c, Abhd14b, 5430434F05Rik, Bace1, A430102J17Rik, Mki67, C77805,
Glb1, 4833444G19Rik, 2900076A13Rik, H2-Ab1, Gimap3, C030040A22Rik, Iqschfp, D7Bwg0826e, Stk25, LOC100503214, Slc7a8, Mir99ahg, B3galt6, LOC100503146, Arg2, 6030487A22Rik, Prdx2, Pisd, D030002E05Rik, 9530029O12Rik, D130037M23Rik, Chdh, Gpr155, 5430417C01RIK, B830007D08Rik,
Il1a, D9Ertd256e, Rbm45, Jchain, Trpm4, C79242, 4930406D14Rik, D730035F11Rik, Osbpl3, Pgm2l1, Arcn1, 6430537I21Rik, B230214O09Rik, Pik3r4, D430033H22Rik, Heg1, Gng11, Snap23, Notch1, Tmcc1, Ear12, AU014972, Zdhhc13, Igkv8-30, Qpct
